Gene list: St6gal1 Deficiency mouse GSE9447 sample 635
Species: Mus musculus
Database: Enrichr library Gene Perturbations from GEO
Study: GSE9447
Set type: genes differentially expressed after knockdown, knockout, mutation or overexpression of the named gene
Resource: http://www.ncbi.nlm.nih.gov/geo/

Up-regulated or higher (345):
Rbbp7, Ppp1cb, Slc35b1, Hmgcs1, Spcs2, Pla1a, Ccnd1, Ddb1, Apol7a, Ctsh, Smdt1, Cox5a, Ano1, Lgals1, Atp5pb, Ywhaz, Thy1, Ccl6, Col4a1, Fstl1, Atp6v1b1, LOC100504949, Stk26, Krt8, Selenos,
Pgk1, Col1a2, Psmb5, Arpc1b, Fn1, Col1a1, Crabp2, Ndufb11, H2az1, Plin4, Ccdc80, S100a4, Gm10335, Rpl23, H2-Ab1, Tspo, Ca3, Clptm1l, Tpd52l1, Kpna2, Rhoj, Mgp, Ndufb9, Erdr1x, Kcnn4,
Ifi27, Pbk, Ldha, Ido1, Sumo2, Pcnp, Csad, Mettl9, Rps5, H1f2, Ndufa6, Cox6b1, Atp5mj, Areg, Postn, Ndufa13, Rnh1, Iigp1, Tkt, Spcs1, Rab5if, Zfand6, Rbp1, F13a1, Gm7334,
Ppic, Gja1, Taldo1, Stmn1, Arrdc3, Mki67, Rbis, Bud31, Scgb1b27, Col8a1, Ly6a, Ndufa12, Psmd14, Scgb2b27, Lalba, Rps24, Aplnr, Psma6, Anxa2, Lpl, Actg1, Serping1, H3f3b, Col6a1, Eif3d,
Paip2, Rpl36al, Rpl36a, Cdc20, Psmb6, H2-T23, Hspa5, Pgp, Pcolce, Ndufs2, Bccip, Thbs4, Uqcrh, Crip1, Fam32a, Cpe, Lgalsl, Slc31a2, Cyba, Idi1, Uqcrc2, Pdlim4, Hp, Mrpl22, Akr1b1, 3930401B19Rik,
Pabpc1, Glul, Akap12, Lsp1, Nhp2, Rbp7, Uqcrb, Eif5a, Gsn, Krt23, Psma3, Cmas, Cycs, Dynlt1a, C3, Cd164, Gm12191, Emp1, Gng11, S100a6, Ndufa1, Atp1a1, Hmbs, Nudcd2, Pcna,
Sec61b, Mrc1, Fbn1, Anxa3, Nedd4, Man1a, Ca6, A130040M12Rik, Hspd1, Cd74, Pdia3, Cald1, Sec11c, Atp2a3, Sparc, Krt18, Efemp1, Marcks, Ybx3, Pdia6, Rpl17-ps10, Stt3b, Atp5f1a, Dynll2, Psap,
Ifitm3, Tuba1a, Mmp3, Hbb-b1, Nnt, Ccl8, Atp5f1b, Snrpe, Aqp5, Oas1a, Ran, Alpl, Cnih1, 2700079J08Rik, Calm2, Prom1, Nme2, Rpn1, Cdh11, Fasn, Tspan13, Ubc, Clca2, Snrpb, Cpd,
Phlda1, Smpdl3a, Mxra8, Eif4a1, Dpt, S100a10, Selenop, Hint1, Bgn, Adipoq, Cfd, Tma7, Igfbp4, Gm11847, Fabp4, Eln, G0s2, GM6453, Tmem176b, Chchd1, Mfap5, Col3a1, Cox7a2, Dnajb9, Col5a2,
Atp5me, Mndal, Calm1, F3, Cilp, Gm12508, Ly6c1, Trp53inp1, Ranbp1, Cd24a, Slc60a1, Dap, Ubald2, F2r, Nipal2, Gvin1, H1f0, Trf, Laptm4b, Irf7, Pigr, Col6a3, S100a16, Ccl9, Mdh1,
Me1, Gdi2, Rpl21, Chpt1, Fnbp1l, Timp1, Prkar2b, Secisbp2l, Rpl38, Hsd17b12, Tgm2, Lgals7, 2310065H11Rik, Gne, Col15a1, Csrp2, Txn1, Eno1b, Rpl22l1, Ltf, Rpl8, Pnp, Aldoc, Manf, Rps23,
Col6a2, Pebp1, Serpinf1, Cox6a1, Csprs, Ndufc2, Krt19, Hba-a1, Cd52, Cfl1, Srsf5, Bag1, Rpa1, H2-Eb1, Emc2, Itih5, C1qb, Ppib, Pcp4, Eif3j1, Tmsb4x, Lum, Srp54a, Serp1, Nars1,
Fdx1, Bdh1, Rnf187, LOC100048884, Cct5, Rpsa, Ifi27l2a, Tuba1b, Hsp90b1, Gm13363, Atp5mk, Bkgd, Loxl1, Ssr3, Arl5a, Sec61g, Rps3a1, Ppa1, P4hb, Gpx3, Gm13430, Slc12a2, Tmed3, Mup7, Dcn,
H2ac23, Rrm2, Retnla, Tmem86a, Abracl, Cldn7, Folr1, Mup5, Calr, Ifi211, Cyc1, Rell1, Anxa1, Gm10221, Cstb, Retn, Scd1, Saraf, Rps27l

Down-regulated or lower (255):
Rps18, Msrb1, Vim, Oaz1, Btg1, Wfdc12, Crip2, Cst3, H2-K1, Fhdc1, Cul4a, Chchd2, Xist, Cdc42ep3, Gm10293, Smarcd2, Cox5b, Pkm, Cldn3, Muc15, Cyb5a, Pls3, Deptor, Duoxa1, Ogfrl1,
Pkig, Srebf1, Lipa, Nfix, C1qtnf12, Cited1, Igfbp5, Rpl7a, Galnt2, Rpl10a, LOC100503721, Col4a5, Sdc4, App, Rpl14, Atp6v0c, Rcn2, Rheb, Sdc2, Myl9, Nme1, Hsp90ab1, Atp6v1a, Tmem87a, Trps1,
Amtn, Gpr15lg, Rps15, Rab6a, Cd200, Fgfrl1, Rps2, Igkv6-23, Eci2, Hk1, Mapk13, Mgst1, Agtr1a, Sat1, Rpl14-ps1, Gata3, Cytip, Snx3, Lyz2, Sparcl1, Lrrc75b, Dbi, Zfp503, Rhou, Lrg1,
H2-L, Saa3, Morf4l1-ps1, Rpl13, Clic6, Gm8225, Pcbp2, Nrtn, Ist1, Fgb, Spp1, Timp2, Eif3f, Plekhf1, Cox4i1, Serinc3, Wfdc18, Appl2, Fam3c, Selenow, Mt1, Serpine2, Basp1, Gpc1, Rps8,
Rps28, Ctss, Gm5526, Ahcy, H2-Q7, Cp, Steap4, Rps27rt, Mela, Rps27a, Clu, Srrm2, Cdhr1, Ero1a, Cox6c, Eef1b2, AY036118, Tfap2a, Eef2, Rhob, Gm5805, Gapdh, Ubb-ps, Acta2, Itm2b,
Ccn2, Map1lc3b, Fth1, Stac2, Igfbp3, Irf6, Gas1, Rnf145, Foxi1, Atp6v1f, LOC630855, Rps11, Cbr2, Saa2, Plin2, Lcn2, Rbm45, Jund, Homer2, Hspa1b, Csnk1a1, Slc5a8, Rps16-ps2, Slpi, Igha,
Tceal9, Ppp2r1a, St14, Irx3, Tmem223, Rps19, Rps18-ps6, Moxd1, Clic1, Spint1, Hey1, H2-Q6, Rb1, Rps29, Krt5, Hmgn2-ps1, Rps7, Rpl32, Plpp2, Dapk1, Hnrnpul1, Snx17, Bglap2, Hcfc1r1, Ddx6,
Tomm20, Rps10, Reep5, Sorl1, Sptan1, Fxyd3, Rpl36, Psenen, S100a8, Hspb1, Kit, B4galnt1, Kank4, Gnai2, Man2a1, Ctsl, Ecrg4, Rps9, Ldhb, Apoe, Ltbp2, Rnase4, Rpl27a, Tvp23b, Nrep,
Rpl37a, Hspa8, Chi3l1, Sulf2, Efhd2, Ccnl1, Sfrp1, Mfge8, Mt2, Lyz1, Sox10, Timp3, Elf5, Ntn4, Ank, Morf4l1, Gm6788, Ubl3, Plin3, Rp9, Col9a1, Ptx3, Npy, D17H6S56E-5, Lgals3,
Rpl11, Pdzk1ip1, Mylk, Irx5, Dmbt1, Cd14, Smoc1, Wap, Cryab, Irx2, Tomm6, Pik3r1, Inhbb, Gm4076, Slc3a2, Tgfb3, Gpx4, B2m, Ammecr1l, H3f5, Rps20, Rps25, Ccni, Mex3c, Mpc1,
Saa1, Fgg, Tax1bp3, Dbp, Papss1
